# YY1 KO MOUSE GSE39009 CREEDSID GENE 76 DOWN

Organism: Mus musculus (genes given as human orthologs)
Source: ChEA3 benchmark signatures
Content: genes that go down after a single transcription factor is knocked out, knocked down or overexpressed (GEO study)

Genes (298):
WFS1, HIGD2A, MPC1, LRPPRC, CAT, NDUFB9, GRPEL1, PRDX2, HSD17B4, MYH1, ACSS2, CMYA5, LPL, NDUFS4, PYGM, CHPT1, SLC16A1, KGD4, NDUFS1, COX7A1, COQ9, SAR1B, SLIRP, ATP1B1, VEGFB,
ACO2, PHKB, SH3GLB1, COQ8A, SOD2, MFN1, FNTA, SLC25A20, NDUFA10, ABCD3, PRDX3, SAMM50, H3-3A, HK2, GOT1, MYOM2, CDK2AP1, TMEM242, UQCRFS1, MLF1, ACOT13, CCNG1, MRPL18, VDAC1, ETFDH,
NDUFS3, ACADL, RGS5, ATP5F1B, ACSL1, NDUFAB1, PRDX6, CS, AP4S1, DHRS4, NDUFA9, CACNA1S, EPHX2, NR1I4, ATP5MF, COX6A2, NDUFB8, CD36, IDH3A, RHOU, LDHB, BCKDHA, ADK, TNS1, ACADM,
ASB11, TIMM8B, TPM1, LDHA, GPCPD1, DDIT4L, DECR1, PLAAT3, NDUFV1, DEK, ECH1, AMY1A, ALDH6A1, CLPX, MAP1LC3B, RILPL1, GINM1, TPI1, ALDH1A1, MRPL23, FLNB, SLC25A4, ATP5MC3, ETFA, NDUFA13,
PLIN5, PLBD1, PSAP, BTBD1, HIBADH, ADSL, PLIN4, TIMM23, CLUH, DGAT2, NDUFA3, PLA2G12A, MPI, RPL3L, PFKFB1, NIPSNAP2, NDUFA8, TUBA8, FABP4, MYH2, DLAT, ISCA2, CKMT2, COX5B, PGM2,
NNT, VDAC3, MRPS24, GMPR, MPC2, GHR, COX5A, ATP5MC2, HMGB3, GABARAPL1, TCEA3, NDUFA6, NDUFV2, PDZRN3, NDUFB10, SLC41A1, ART3, CPT2, AS3MT, SUCLA2, CLYBL, ATP5PB, AGL, CKM, PCP4L1,
NDUFA11, UBR3, PRDX5, SDHC, DUSP1, TNNI2, PTTG1, SDHA, TACC2, ACAT1, ACYP2, FDX1, NDUFS2, NUDT7, GPAM, FKBP3, IDH3G, KCNA7, MTFP1, EIF3F, ATP5F1A, GYS1, PHYHD1, PLPP3, MB,
ART1, NDUFS7, MRPL14, COX8BP, PIN1, SUCLG1, COX6C, TNNT3, MCRIP2, RPS13, ANK1, TPM2, MAP2K3, PANK1, UGP2, NDUFS6, PXMP2, ACAA2, PDHA1, MRPL27, PSME1, ECHS1, SLC25A11, RAMP1, RABAC1,
EEF1G, S100A1, PKIA, NDUFB2, DKK2, CHCHD3, HADH, NDUFC1, ISCU, MDH1, PDK4, ENO3, NDUFC2, HINT2, ETFB, ATP2A1, ATP5PF, BDH1, NEAT1, ECI1, NDUFB4, PFKM, GRB14, PINK1, NDUFS8,
E2F6, MGST1, AOX1, PPTC7, SDHB, COQ7, UQCRC1, HSD17B10, PDHB, ITGB1BP2, ATP5PO, RPL22L1, UBE2B, MARCHF6, FXYD6, ATP5MC1, DNAJC15, MDH2, MYL3, ATP5F1C, TIMM17A, IDH2, CYC1, TCAP, HADHB,
FABP3, TMEM126A, ITM2B, HHATL, ATP5PD, AQP1, PTP4A3, ATP5F1E, SDHD, BCKDHB, MCEE, NDUFA5, OGDH, MRPS28, HSDL2, UQCRC2, TMOD4, MRPL42, PHYH, FAM162A, CAV1, CYCS, LYNX1, PPP1R1A, BSG,
IVD, COX4I1, NDUFB11, SLC25A3, ATP1A2, CPT1B, PRKG1, MCCC1, OXCT1, WWP1, FYCO1, UQCRB, SGCA, TNNC2, NDUFB5, RYR1, STARD7, HADHA, ACADVL, CHCHD10, ADIPOQ, FZD9, LPIN1
